CRCGN010_HEPG2_24H:G14
Homo sapiens, Harmonizome dataset Carcinogenome Chemical Perturbation Carcinogenicity Signatures

withaferin-a 10.0 um perturbation at 24 h in HEPG2 (Carcinogenome)

Set type: small molecule perturbation
Association: gene-small molecule perturbation associations by differential expression of gene following small molecule perturbation
Measurement: gene expression by L1000 assay

Increased expression (1000):
TRAPPC6A, LCN2, EDN1, TIMP2, GHR, CBR1, CEBPD, PTGS2, GFOD1, TERT, IFNAR1, BZW2, CAPN1, SQOR, IL1B, TENT4A, NOTCH1, DFFA, DPH2, CIAO3, PTPRK, FBXL12, FAIM, FCHO1, MEST,
MAMLD1, BTK, H2BC21, CPSF4, EML3, CTSD, FUT1, BUB1B, ITFG1, NR1H2, UBQLN2, BAMBI, PTK2B, PRKCQ, MSRA, PPP1R13B, DNM1, GADD45A, HTRA1, ARL4C, PAF1, TRIM13, SOCS2, CDC45, ZFP36,
TCEA2, PIK3CA, SNX7, PRR15L, WASHC5, C2CD2, PRKX, LIN37, SH3BP5, TIMM22, CCL2, TGFB3, HSPA1A, PLA2G4A, PLP2, TSC22D3, E2F2, HERC6, HEBP1, BAD, PLSCR1, CCDC92, VAV3, FZD1, DYRK3,
ALAS1, ADGRG1, STK10, UBE2L6, SOX2, RAI14, TIPARP, RAB21, LYN, ROBO3, STX4, H2BC12, NPDC1, CAB39L, LOXL1, EPN2, PRKAG2, KIF26B, CYB561, GPC1, MOCS1, APOBR, NFKBIE, RAC2, COL4A1,
KIFBP, PIK3R4, NEUROG3, SLC27A3, GHRH, ZBTB3, TBC1D17, CSNK1E, INPP4B, BPHL, RAB11FIP2, SYP, PTMS, DGKB, NGRN, WNT6, MUC1, TDRD12, SLC16A2, VPS28, KCND1, ICAM5, JCAD, FEZF2, GNAT2,
KLHL1, NTRK1, AURKB, EMC10, C2CD2L, PLCB3, RIPK1, CDPF1, ETS1, PCDHGA11, PMAIP1, DCAF4, HPSE, FGFR2, IGFBP3, ZNF74, TIAM1, ADCYAP1R1, GPR176, ARID5B, GBA3, ANXA1, KCNB1, KIAA1614, GNAT1,
DENND2D, NMU, IPO13, PPARD, GRIN2A, CALHM2, MC3R, CLDN14, P2RY4, C5AR2, EMX1, RTN2, CAMSAP2, DLK2, IGFBP5, PROP1, KCNA1, FOS, LOC124900193, ATP6V1B1, CCDC85B, TBXA2R, SLC22A13, GHSR, FSCN2,
P4HTM, DOC2A, CDC42EP3, SERPINB2, TNFRSF25, AMELY, H2BC6, SARM1, ARPIN-AP3S2, CRELD2, KCNK5, MAPK11, RBPJL, AANAT, NHERF4, ZFR2, NT5E, IFT54, RPL39L, NXPH3, MCOLN1, NHLH1, FAABTP, WDR91, SLC9A3,
BRSK2, ZBTB48, TES, INSIG1, TFAP2A, PRAMEF10, TNFAIP8L2-SCNM1, APOL5, AP3B2, CTNND1, YPEL5, GPATCH2L, PLCH2, TEF, ATP11B, KCNA10, SLC1A3, AJAP1, CD200R1, KLHDC8A, KIAA0408, SCN2A, PGAP4, OMP, NFATC4,
GNB1L, GPER1, CCR9, POLM, TIMM50, RTL8A, IL1R1, MMP2, DGKA, SAMD4B, EHD2, FJX1, RGCC, LRRK1, FGF18, KCNJ5, MAPK12, TRHDE, PTPN1, CCL1, THSD4, TLR3, STIMATE, PEX11A, SSTR2,
ADCYAP1, PTGIR, ARHGAP22, EPHA3, RAPGEF1, PTPN14, CACNA1F, GRIK4, DENND1B, AIPL1, SIGLEC6, BNC1, CEBPZ, CAPN9, SCN8A, SPINT1, KITLG, NHLH2, NR5A1, CDH22, IFT22, ZNF154, CA7, EGF, ANGPTL3,
SLC9A2, GRK1, H2BC3, ALX3, SSTR4, RHEX, SBDS, AGAP2, UPB1, VSX1, PRKG1, NMRK1, KLK15, CAMKV, TAS2R10, UNC13A, CLIP3, NEUROG2, RDH16, ZNF362, TRAPPC14, NEU2, CAMK1D, VGLL1, PDE1B,
EPN3, KRT3, SPTBN2, PPP2R5E, PRDM12, CABP2, IL36R, SEPTIN5, INSRR, PRRG4, MOGAT3, MSI1, SLC4A3, KCNC4, WRNIP1, CACNB3, FRMPD4, TMEM259, PALM, A4GALT, NEUROD1, DBF4B, KCNB2, HSF1, AVPR2,
TLN1, RASA2, SYNPO2, PRKCI, CDHR5, SEC14L4, PIK3R5, IKBKB, RXFP3, NIT1, E4F1, CDK5R1, GPR132, GABRA4, KLHL21, NGB, EPHA7, CAMTA2, ZNF250, OPRD1, HPCA, NPR1, NNAT, GNB3, SLC2A11,
IKBKE, MOB3B, H2BC17, GALR2, NR5A2, MYOF, CLDN7, TRHR, ITIH1, CCDC28A, NEUROG1, DNMT3A, FRS2, SCIN, AQP7, DUSP11, CNOT3, EDN2, MAPK7, GJA5, PELI1, MEF2C, DOT1L, HSFX2, SLC16A8,
CA4, ADAM11, ABCG4, ADH1A, PLPPR4, BARX1, KIF24, TEX13A, GPR6, KLK5, EPS8L1, CHRM2, CCNK, PICK1, ACTL6B, KLK8, RASAL1, GPR162, ZNF557, KCNIP2, SOX18, SAMD14, MUC16, GJB5, MN1,
TMEM40, DNAI4, FN3K, CHST4, TRIM46, SLC34A1, DTX3, IL22, MED9, SLC25A28, AMH, LMX1B, PDE6H, HS3ST3A1, GCGR, CC2D1A, CACNA1C, NMBR, RHBDL1, PCDH7, SDK2, OXCT1, CYCS, NOVA2, GUCY1A2,
CCKAR, OPN1MW3, RNF44, HSPA1B, HTR3B, G6PC2, GUCY2D, PAX8, NDST3, PTPN7, GJA3, DYRK1B, BCO1, TAS2R3, VTCN1, STARD5, GABRR1, RGS19, SLC17A4, FAM246A, ROM1, PCK1, PRMT8, MSLN, TNFSF8,
SLC15A3, EPHB1, ONECUT1, RASA3, NFKBIB, CACNA1E, SNAP29, TACR3, ZNF696, HAO2, SNPH, LINC02210-CRHR1, ACE, SHB, PCDHA2, RALA, OR10H3, GPR85, KMT2D, INA, PRSS16, TMEM143, STARD8, HIC1, EXO5,
HLX, TAGLN3, GPRIN1, TREH, SOX17, PRDM9, GRIN2B, PDZK1IP1, TBC1D15, SLC5A2, FKBPL, IQGAP1, MAP7D3, ATP2A3, HOXD12, KCNJ4, HCN4, KERA, ERC2, GJD3, HDAC9, GPR87, SIRPA, NHERF2, STEEP1,
CRX, LIPE, PLA2R1, DUSP4, ADM2, TAF1C, OVOL3, POU4F3, IDO1, RFTN1, OPLAH, IER5, SLC6A9, KCNJ1, SLC20A2, TBX5, SSTR3, CYSLTR1, TNFRSF11B, ARMCX5-GPRASP2, ADGRB1, GPR50, BET1L, CACNG3, NCS1,
MAU2, IMPG1, SCN3B, PLA2G2F, GPR173, MEAK7, SPIN2A, IGFBP2, RFX1, GNL1, SCRT1, SRGAP2, PRRG3, DPYS, SV2A, FCRLB, DSE, CALY, KL, ACVRL1, CRYBA4, HABP2, SPAM1, ST8SIA3, SLC24A4,
PSME3IP1, P2RX6, GRAMD1C, IVNS1ABP, RAB40A, LPAR2, DIRAS2, HCRTR1, CASP10, PTPRN, CALCOCO1, EXD3, ANKRD6, KIRREL1, ZNF500, CSF1, KLC3, AMOTL2, MAPKAPK5, CCDC33, RUSC2, FGFBP1, GP9, CENPQ, NRP2,
WNT3, CLEC10A, PKD1, PDLIM1, ETV3, CRYBA2, REM1, NOL3, SPON1, CDKL1, BICD1, DNAAF8, CHRNG, KRTAP2-3, RNF25, ULK1, SORBS3, S1PR2, MACO1, IL9, PAX1, H4C7, GAS6, TAS2R4, ARHGAP25,
NACAD, VRTN, KIAA0513, RGPD1, TOR1A, KDM6B, MC4R, DLX5, GNG13, ZNF221, BSN, PRKCE, MLLT1, GPR63, BMP10, PTPRF, ZHX3, FABP6, NR1I3, ZG16, DMTF1, CORO1A, SRR, KIT, RBFOX2,
FBXL8, SPSB1, TNFRSF10D, KCNQ2, TLX2, TAF6L, NCAPH2, GRIK1, ARHGAP8, POU3F4, JRKL, RCBTB2, KCNF1, TRPC6, SLC19A3, ZFPM2, PKD2L2, JPH3, SIGLEC9, HOXB8, ESS2, IMPG2, GPRC5D, ACVR2B, RIPK4,
H1-5, ARC, ADAMTS12, DIPK1A, JAG2, SBF1, CALM3, RSAD2, ELF4, EMX2, KCNH6, VN1R1, FOXH1, TNRC6B, COQ8B, ARHGAP35, ODR4, TCEANC2, KCNAB1, UGT1A8, RAB43, CDH8, LY6H, CRIP2, TUFT1,
FRMPD1, ZBTB7C, LRRTM2, FRRS1L, LINC02854, MTFR1, RASL11B, CASP1, EXT1, PTCD2, ARHGAP28, HTR6, SLC43A3, CTIF, MBTD1, MLLT11, CYP17A1, CDADC1, KMO, PRAMEF13, MSR1, EPB41L4A, SPEG, ADRA1B, CABP1,
ABHD4, ZNF34, HTR1A, MECP2, PAX4, CELA2B, ELAC1, AIFM2, NTN1, JHY, COL19A1, SNAI1, ADAMTS7, ANKRD37, MYO16, GBX2, MAP4K2, ETV2, ARMCX4, KIR3DL1, PPP6R2, MAGIX, TPD52L2, HS6ST1, DDIT4,
EFNB3, MCHR1, CDCP1, GPR75, ADORA3, PSPN, IL10RB, ISYNA1, SRI, TBX6, CHRNE, B3GALT4, KCNAB3, OR3A3, HRK, NECAB2, PLAAT2, NMUR1, SLC1A7, ERVMER34-1, H2AC4, SLC8B1, CALCR, TCF7L1, FRMD4B,
ZNF235, NOPCHAP1, RBM41, CTBP2, RRS1, BEST2, MSTN, NYNRIN, SORCS3, COLEC10, HOXA3, ZNF623, SLC28A1, LY6G6C, RGS9BP, KHDRBS2, PHF13, FGD2, FETUB, SLC27A6, POU6F1, TPSD1, PSG6, HOXA2, MAPKBP1,
GPR25, USP53, ATP2B3, ERBB4, MSX2, BRS3, AOC1, ANKH, ATP6V1C1, FOXD3, CD1D, LRIT1, PSG5, NTNG2, CDX4, PLEKHF1, CACNA1B, FAT2, VWA7, ADORA1, PLXNA3, AKT3, GPALPP1, TRANK1, PRDM16,
ATP2B4, FOXB1, SLC6A12, MPPED1, TP53BP2, MAPK4, H2AC11, CDC37L1, NPRL2, ITGA8, BCL2L10, SEMA6B, NXF3, KANSL1L, IFT38, NPHS1, STYK1, NTN3, WNT7A, MKRN3, PXDN, EFR3B, TAB1, CADM3, LOC102724560,
DPYSL3, CHRNA4, HPCAL4, DRD3, KCNJ14, KCNH4, WNT1, LBX1, PPP1R10, ELMO3, TMEM158, USP27X, GPR137, DNAJC17, FSD1, VENTX, ADH1C, OR10J1, AIRE, SPATA7, SNTG2, MYBPH, ACKR3, INSL5, MMP13,
ST8SIA2, DHRS12, PHACTR1, CRLF2, RTP4, ENTHD1, MMRN2, DRC11, EYA3, MC5R, PTGER1, FAM20B, FAM131B, TBX1, SLC22A2, MAGEC3, PPP1R37, ST7L, NDP, PCDHB1, PTPRC, EMC2, LMAN1L, KHDC1L, SH2D3C,
PLEKHG5, CD9, RGL4, AFDN, PAPOLB, SLCO3A1, CCT8L2, FGF8, DRP2, WNT2B, DMPK, GATA1, SOX5, GUCA2B, CHD6, MLNR, CYP2C8, GRAPL, GABRB2, CHRNB4, NFKBIL1, RPS6KA6, PTTG2, SEMA3D, CXCR4,
RRH, PURG, FBXO41, DUSP8, ZIC3, ZNF358, SCRN3, TOP3B, CDK5R2, LIN7B, PPIL6, SCGB2A1, ERN1, TRIM56, POLR1B, ANO2, A4GNT, TEX12, SOX1, EXTL1, CELSR1, SLC2A4, HTR1E, ZBED2, PTGDR2,
TRIM3, TREML2, CIRSR, TWIST1, PCDHGA9, NKX6-1, MOK, TREX2, ZNF345, CNTN5, MAPK8IP2, RALYL, ITGA5, RAD21L1, SLC6A3, UST, DAGLA, POU6F2, GPLD1, MRM1, ARHGEF9, LIMD2, PCDHA9, NXPH4, BDKRB1,
SLC18A3, TCP10L, IFNW1, IPO9, ZNF225, PKDREJ, FUT5, CRYGA, LOC124904395, ANGPT2, ESR2, PDE6B, ACSM2A, UMOD, CCDC82, KCNE1, NPHP1, ADAMTS20, DUSP21, DGCR2, GPR45, H1-3, ADAM30, FOXL1, TH,
ATP8B3, ADAP2, OR2C1, IL10RA, GIPR, ZNF385D, IFIH1, ASIC3, COLQ, CASS4, LHX6, RIMBP2, HOXA1, CACNA1G, HAO1, DLX4, STON1, PTGS1, IL15RA, TAS2R13, PRR36, OR2B2, AFM, EPAS1, MMAB

Decreased expression (1000):
RPS4Y1, UBE3C, B4GAT1, DHRS7, ETFB, LBR, PLEKHJ1, ENOPH1, PUF60, CRYZ, CDK4, CD320, FASTKD5, SKIC2, SNX6, PRCP, ABCF3, CASC3, STK25, GDF15, MYC, GAA, PPP2R3C, INTS3, MRPS2,
AKR7A2, NNT, HSD17B11, CDC20, KDM3A, MRPS16, PCCB, ADO, PGM1, ARFIP2, TIMM9, PROS1, STUB1, STAMBP, CNDP2, SLC7A5, BCL7B, PARP1, SLC35B1, TM9SF2, PKIG, TCERG1, TARBP1, LYPLA1, LGMN,
GALE, COG4, SDHB, RPP38, CCNA2, CLTC, EAPP, TXLNA, RPIA, TWF2, ASCC3, MLEC, PCBD1, CD58, STMN1, BLMH, ANXA7, CCT7, CRTAP, PSMG1, ELAVL1, MRPS7, GNAS, ANO10, CDC25B,
AFG3L2, PLOD3, TOP2A, AMDHD2, BLVRA, PEBP1, BUD23, POLR1A, ABCB6, HDAC1, KDM1A, THAP11, ACOT9, DSG2, LDHD, CHPT1, TRAPPC3, C2CD5, ADAM10, IBTK, CMC2, SPAG4, MARCKSL1, AGMAT, AKAP8,
RNASE7, ETV4, MAP3K4, DCK, TRPC4AP, ISOC1, SLC2A6, FKBP3, ASPSCR1, CEBPA, NUP85, CDK6, JPT1, LOC112694756, ACAA1, TSPAN4, TIMM17B, LAGE3, NCK2, GTPBP8, TATDN2, ZDHHC6, PSME1, KDELR2, EPB41L2,
POLE2, CHMP4B, BDH1, LOC124907782, HDAC2, PTP4A2, ATP1B1, GET1, COPB1, TCTN1, KIF2C, SEC23A, NFKBIA, PRPSAP1, HSD17B10, FPGS, PGAM4, ERH, C5, DERA, RRAGA, NAP1L4, GCSH, ABCE1, FABP5,
RBBP4, USP1, TMX1, MRPL19, PCM1, IARS2, FBXO7, MBIP, ATP5IF1, NIPSNAP1, APPL1, SNX17, RNPS1, GTPBP6, UBE2C, LRPAP1, EIF4H, ASF1B, EIPR1, PMPCA, UBB, PMF1-BGLAP, HNRNPR, EIF4EBP1, BZW1,
PAFAH1B3, PIP4K2B, MGST2, TOP2B, VAT1, SEC61A1, YRDC, ENDOG, GLB1, RPS29, NXT2, ATP6V0B, DMAC2L, LSM6, ATMIN, RNF220, RBKS, HMGA2, AAR2, MAGED1, SUZ12, ANAPC1, SYNGR2, CD151, IQGAP2,
POLA1, ASAH1, ERP29, RAB4A, DDB2, ZNF443, AGTPBP1, CHMP6, LOC128031832, APOH, NAE1, PPP1CA, YME1L1, PRPF39, MID1IP1, RUVBL1, SKIC8, SLIRP, HEATR3, CDC123, GRSF1, SCAND1, PLIN3, TSEN2, ZNF586,
COPZ1, PTGDS, DDX3Y, DCTD, LRIG1, PTPN12, RTRAF, XPO1, PSMB3, SCRIB, NDUFA1, YTHDF3, TIMM13, HNRNPM, CMPK1, PUM2, MTO1, SEC13, GALNT1, WDR1, HACD1, PPP4R1, EIF3B, HSD17B12, HNRNPH2,
COCH, RPLP0, ANAPC5, CCT4, PIP4K2A, ARMCX6, HMGN3, SELENOF, DCPS, LASP1, NOP56, MRPL12, VPS4A, UBP1, CNIH1, RPS4X, BST2, HOOK2, TOMM34, HACD3, P4HA2, DAZAP1, MUL1, RPS3A, DHX29,
POLR3D, TCEAL4, ADGRE5, TFB1M, DUS1L, SUMO4, RPL7, RPN2, RAP1GAP, PTGES3, IER3, EEF1A1, CAPN7, CCT3, HNRNPA2B1, TXNDC5, MBNL3, AATF, XPO7, LRRC47, PPM1H, SERBP1, VKORC1, NME4, RPS18,
STAT1, IPO5, USP7, RPS17, SRSF3, RPL41, SRSF9, ARL6IP5, GLT8D1, NELFB, PYCR1, RHOT1, GMPPA, RGS2, SLC5A6, YTHDF2, GNPDA1, PPARG, FAM216A, TMEM135, UTP18, ACTG1, LRRC20, TMCO1, CHEK1,
RPS19, PLOD1, BIRC5, ODAM, SLC19A2, TSPAN6, LANCL1, RBM6, ZBTB11, SMIM10L1, OTUD3, SEPHS1, HNRNPF, COLGALT1, TUFM, POMGNT1, TLCD3A, TTC27, DHRS11, RPS10, RPL23A, IFRD2, MRPS35, MAPK1IP1L, MEAF6,
WSB2, DECR1, ZNF274, RPL7A, SIX1, ANP32A, ERBB2, RFC2, HMG20B, RPS27, FTL, IST1, NUTF2, UTP20, SLC2A8, RPL32, PPIA, LARS2, SEH1L, CAPZB, MYCBP, RAN, USP22, SUV39H1, DAG1,
MXRA8, RPS27A, ITPA, SERPINI1, ANXA5, FZD7, ECHS1, P4HB, RPL36AL, PSME2, MALT1, GTF2A2, RPS23, CHEK2, MAPK6, NCOA4, METTL9, MKRN2, JADE1, RPL37, PSMD3, SPTAN1, LRBA, CH25H, ENTPD6,
CENPN, UBE2E1, FBXL4, KRT10, CTR9, ANP32B, STOML2, ST6GALNAC2, CST3, PSMD10, SPHK1, PLK1, DENR, JMJD6, ARPP19, TCIM, RALY, ITGB5, RNF114, VAPA, PRNP, STT3A, SMYD5, CDK2AP1, CHST11,
AGA, EXOSC9, NGLY1, BTBD3, INSL4, MNAT1, KLC1, CARM1, EBNA1BP2, RPL9, AGBL5, PPP1R8, B2M, SEPTIN9, RPS12, NR1D2, SNRPF, EMID1, SBNO1, MYDGF, DENND5A, SLC25A6, PIGK, U2SURP, ZFYVE16,
RPS26, SSR1, PTCD3, MAPK13, GRB2, MSX1, CPNE1, RPL27, EDF1, RPS2, ELF2, TLR4, ANKRD17, WDR43, RPS15A, IGFBP1, PRKAR1A, MRPL23, DTYMK, POTEF, CASP3, RPA3, RFX7, CDKN2A, TBCB,
ZNF672, PRMT3, RPLP1, SERPIND1, TRIAP1, TARBP2, UQCR10, TBC1D3G, RPL6, NECAB3, APOA1, HAPSTR1, ATP1A4, ACP6, PPIC, IGFLR1, OXSM, RBM14-RBM4, MAGEA1, COMMD1, GFUS, SNRPB, RPS13, LOC128125822, NEDD8,
RXYLT1, MYLK, PANK2, HNRNPDL, ITIH2, ATP5PD, HYAL2, QDPR, DUSP6, TLE1, URM1, CSE1L, CTDSP1, MED28, SOCS6, NFS1, SMC4, EPRS1, RPAP3, AHSG, GLRX, DDX5, EIF4E, UGDH, UBE2N,
PYGL, DHRS2, CD99, SREK1, FUCA1, EDC4, SRSF2, RPL39, ENO3, RPL13A, PM20D1, RPL30, GCFC2, COPS4, DYNLRB1, ATP5F1A, MEMO1, PIP5K1B, PRMT1, HMGN1, APOA2, MSL1, ZBTB35, NDRG3, SOBP,
DYNLT3, PARP4, SLC39A6, ECI2, XPO6, TMEM38B, RPS6, CNPY2, BTN3A2, MAP3K1, NUDC, TBC1D16, PPA2, SPG21, RPS27L, COQ2, FLNB, LMTK1, EMC8, SLC25A36, G3BP2, CARS2, IGF2BP2, RPS15, CXCL8,
GPD1L, RALB, GABPB1, MACF1, SORD, SARAF, RPS24, POLR2I, ARL6IP4, THAP12, AKIRIN1, PCK2, FDFT1, KARS1, RPS25, ESF1, NARS2, ALG6, IDH1, RPL11, LSM4, GNAI2, SCML2, UROS, TMEM9B,
KANSL1, NPC1, MYBPC1, ARHGAP19, INTS13, AURKA, TPT1, PRKCZ, TBX2, GYG1, CRLF3, ADSL, RPL36, TMEM147, SLC25A4, CPSF6, PDCD6IP, CCP110, EPHA2, STX1A, GPC3, LHPP, TNFRSF10B, PRDX4, HLA-DRB3,
GTF2H5, NDUFS5, TMED3, ZNHIT3, BCLAF1, NPLOC4, RPL35, ZNF518A, HADHB, GYS1, TENT5A, RPS8, PSMA4, TRAPPC12, ARL6IP1, SMARCA4, CCL18, SOX9, DYNC1H1, RELN, USF2, SEC16A, POLR2L, TMEM11, OAZ1,
DYNLL1, RPL27A, ALDH18A1, POP5, TIA1, GDE1, APOO, TBC1D4, PRKDC, RNASEH2A, ACTR10, BNIP3, SNRPG, LYPLA1-TCEA1, DKK1, NPC2, CAAP1, MRGBP, DEK, RPL18, S100A9, SOAT1, TMA7, ATP5MC1, NEK4,
POLR2D, RPS7, AGPAT5, IL32, XPNPEP1, SACM1L, PCNA, VCP, ICAM3, ABHD17B, TAF11, DNM1L, TASP1, PCGF2, RPS16, BABAM2, ACOX1, NPR2, VWA8, RPN1, CTSL, TM2D1, FKBP10, PDSS2, SLC30A9,
ATP6V1G1, IMPDH2, PGC, HNRNPD, GOLPH3, PRPF18, CNOT9, TSPAN3, G3BP1, SDHC, DNAAF2, CDKN1B, PRPS2, MLPH, NDUFB3, SNRNP25, RPL21, SUB1, P3H1, SEC31A, MRPS30, ATP5F1E, MRPL17, SNAPC1, PRDX1,
PHB1, ATG9A, PPFIBP2, SMARCA1, AKAP11, HYOU1, TESC, CHCHD3, MORF4L2, CHSY1, COPS5, ATOX1, IDI1, HDAC4, TARS1, RSAD1, TACC3, GOT2, ARF1, CAPRIN1, TMED2, MAN2B1, BLCAP, G6PC3, RPS6KC1,
STAM, CCNB2, ATP5MJ, ZFX, SAMM50, WDR83OS, LGALS3BP, STX10, EFHD2, PPP3CB, HS2ST1, GMDS, SMARCA5, PARN, TCN1, CLTA, HPRT1, HSPE1, RPL34, LPGAT1, GTF3C1, VDAC1, PPM1F, HAS2, PTER,
MEX3C, ASNS, SNRPD2, THRAP3, ACSF2, RPL14, COMMD3-BMI1, CLCN3, SNX5, TMED1, EIF1AY, UBA2, NDUFC1, OLA1, COQ3, SELL, EGLN1, MXRA7, UBE2E3, BTBD1, CSTPP1, EIF3I, SSUH2, EIF4G1, SRSF10,
RDH11, EIF4B, ARGLU1, ARCN1, MRPL42, CRLF1, RCHY1, SENP6, FDXR, ZDHHC3, GPN1, PGRMC1, TRAPPC4, TIMM23, NDUFB1, PHYH, PABPC1, LYRM1, DDX1, SNRPC, PARL, SLC35A3, FAM50A, GGH, ACSL5,
UBC, RPP40, COASY, CNOT7, CEP43, SLC22A3, VPS26A, PPP2R2A, CBFB, PLS1, ATRAID, PTDSS1, PPIP5K2, SPTLC1, PLIN2, IFT25, NCSTN, TUBG1, MRPL58, APOC3, SLC16A5, USP33, MAGED2, NASP, PDE3B,
KMT5A, IGF2R, PDIA6, TRA2B, NRDC, RPL19, SNX24, HLA-A, NFIL3, GMFB, INPP5A, KIAA0586, MAD2L1, ORAI3, AKR1B10, DNAJC8, TCFL5, ZMYM3, MED4, CTCF, SUCO, NMRK2, SEPTIN6, SF3B5, VCPKMT,
DNAJB2, SCAF8, KEAP1, SIGMAR1, GPS1, COPG1, SEC24C, TPM1, CSTF1, PHGDH, FXN, RAB22A, RETSAT, TMEM248, COX17, BIN3, ODF2, HSP90B1, EIF4G3, UBE2A, TMBIM6, TBX3, SIAH2, ASB9, RFK,
ATF6, ZCCHC24, HSP90AA1, IFT52, CAPRIN2, TUBA1B, UNG, NELFCD, DLK1, CPVL, IMPA2, CAPNS1, PSMA3, CDC6, ATP1B3, PAXIP1, SGCB, EMC6, NDUFA3, RBBP7, TOE1, PDF, ELOA, PFN1, DNAJC10,
IKZF5, UPF3A, RPL37A, RBM12, SLC30A10, PCYT2, MACIR, MATR3, DDOST, RNF187, ZCCHC8, TUBA1C, RNF167, POLDIP2, MARCHF7, PLCG1, GATB, MSL2, ABT1, SRP54, MYO5C, RPS6KA3, RWDD3, HLA-DRB4, EMC1,
SRSF6, BLOC1S1, RPL3, NDC1, ZNF106, CNPY3, CPPED1, FAF1, FAAP100, HADHA, PABPC3, OSBPL9, ZFR, TMED10, YWHAQ, DDX10, SLC35D2, ERAL1, ERBB3, RPL22, PGAP2, SF3A1, MLANA, CKAP5, EEF2,
SEC23IP, MLH1, TOP1, PMS1, TNFRSF1A, SLC25A10, CCDC90B, SORL1, MRPS33, GRWD1, SERPINB6, TRAM1, TALDO1, STARD3, COMMD8, TRMT11, MTG1, RCOR1, GTF2IRD1, NONO, SLC25A13, COL9A3, UNC119B, UBE2D1, THYN1
